Gene set: Pitavastatin (Calcium)_SNU-423
Species: Homo sapiens
Database: Harmonizome dataset Tahoe Therapeutics Tahoe 100M Perturbation Atlas
Description: Pitavastatin (Calcium) perturbation in SNU-423 cell line (Tahoe Therapeutics)
Set type: drug perturbation
Association: gene-drug perturbation associations by differential expression of gene following drug perturbation
Measurement: gene expression by RNA-seq

Increased expression (100):
SOD2 MYH9 HSP90AB1 SPARC TRIO TNIP1 NAV2 MSN SPAG9 FMNL2 FNDC3B RPS12 PTMA MT2A TMSB10 EZR KLF6 PPP1R15A HSP90AA1 FTL NPM1 RPS3 ATP13A3 ENO1 EEF2
CADM1 NAMPT RPS6 IGFN1 BIRC3 RPS8 ATP2B1 PLIN2 KLF7 TPM3 RAI1 ATP2B4 YWHAZ DENND5A UBE2E2 RTN4 SCD RPL23 KCNMA1 RPL37A DST RPL26 MICAL2 AKT3 MAP1B
SEPTIN9 ESYT2 APP HDAC9 HNRNPA1 PCBP2 DSTN UBE2H ICAM1 HSPD1 NAP1L1 PTPRJ MYLK RPS17 CD109 OPTN TMSB4X YWHAG ACSL3 IRAK2 ANXA1 HSPA8 PTK2 TPI1 GARS1
ANXA5 NR3C2 TGFBR1 USP12 YWHAH ITGB1 SPTBN1 CREB5 PSD3 CDKN2A ERO1A CD44 ERC2 CLIC4 RPL3 SPTAN1 KTN1 LIMS1 NFE2L1 ABCA1 FNIP2 ABI1 AMPD3 FHIP1A SBF2

Decreased expression (100):
- GLIS3 (GLIS family zinc finger 3)
- GAPDH (glyceraldehyde-3-phosphate dehydrogenase)
- VCL (vinculin)
- BICC1 (BicC family RNA binding protein 1)
- IQCJ-SCHIP1 (IQCJ-SCHIP1 readthrough)
- FRMD4A (FERM domain containing 4A)
- COL6A3 (collagen type VI alpha 3 chain)
- SMAD3 (SMAD family member 3)
- DCBLD2 (discoidin, CUB and LCCL domain containing 2)
- IGFBP3 (insulin like growth factor binding protein 3)
- ZMYND8 (zinc finger MYND-type containing 8)
- PDE10A (phosphodiesterase 10A)
- SMYD3 (SET and MYND domain containing 3)
- NHS (NHS actin remodeling regulator)
- EXT1 (exostosin glycosyltransferase 1)
- ZSWIM6 (zinc finger SWIM-type containing 6)
- THBS1 (thrombospondin 1)
- HLA-B (major histocompatibility complex, class I, B)
- KYNU (kynureninase)
- ZBTB38 (zinc finger and BTB domain containing 38)
- RIGI (RNA sensor RIG-I)
- VMP1 (vacuole membrane protein 1)
- MARCKS (myristoylated alanine rich protein kinase C substrate)
- CDH13 (cadherin 13)
- TENT5A (terminal nucleotidyltransferase 5A)
- TFPI (tissue factor pathway inhibitor)
- HMGA2 (high mobility group AT-hook 2)
- MAGI2 (membrane associated guanylate kinase, WW and PDZ domain containing 2)
- KIRREL3 (kirre like nephrin family adhesion molecule 3)
- EPAS1 (endothelial PAS domain protein 1)
- DPYD (dihydropyrimidine dehydrogenase)
- GPC6 (glypican 6)
- CDKAL1 (CDKAL1 threonylcarbamoyladenosine tRNA methylthiotransferase)
- EHBP1 (EH domain binding protein 1)
- RNF213 (ring finger protein 213)
- MKI67 (marker of proliferation Ki-67)
- NCOA7 (nuclear receptor coactivator 7)
- CANX (calnexin)
- THOC2 (THO complex subunit 2)
- RBMS3 (RNA binding motif single stranded interacting protein 3)
- SFRP1 (secreted frizzled related protein 1)
- VCAN (versican)
- IMMP2L (inner mitochondrial membrane peptidase subunit 2)
- LOX (lysyl oxidase)
- TPM1 (tropomyosin 1)
- ITGA3 (integrin subunit alpha 3)
- NRP1 (neuropilin 1)
- SP100 (SP100 nuclear body protein)
- TANC2 (tetratricopeptide repeat, ankyrin repeat and coiled-coil containing 2)
- MBD5 (methyl-CpG binding domain protein 5)
- GOLGB1 (golgin B1)
- MORF4L2 (mortality factor 4 like 2)
- IFI16 (interferon gamma inducible protein 16)
- NABP1 (nucleic acid binding protein 1)
- N4BP2L2 (NEDD4 binding protein 2 like 2)
- PARP14 (poly(ADP-ribose) polymerase family member 14)
- METTL15 (methyltransferase 15, mitochondrial 12S rRNA N4-cytidine)
- AGAP1 (ArfGAP with GTPase domain, ankyrin repeat and PH domain 1)
- PHF21A (PHD finger protein 21A)
- GLIPR1 (GLI pathogenesis related 1)
- INTS6 (integrator complex subunit 6)
- PAPPA (pappalysin 1)
- PGK1 (phosphoglycerate kinase 1)
- FTH1 (ferritin heavy chain 1)
- TENM2 (teneurin transmembrane protein 2)
- MAML2 (mastermind like transcriptional coactivator 2)
- NCKAP5 (NCK associated protein 5)
- NF1 (neurofibromin 1)
- SMURF2 (SMAD specific E3 ubiquitin protein ligase 2)
- LRRC7 (leucine rich repeat containing 7)
- PNRC1 (proline rich nuclear receptor coactivator 1)
- MON2 (MON2 regulator of endosome-to-Golgi trafficking)
- LDHA (lactate dehydrogenase A)
- BPTF (bromodomain PHD finger transcription factor)
- TBC1D8 (TBC1 domain family member 8)
- TNRC6B (trinucleotide repeat containing adaptor 6B)
- EIF2AK2 (eukaryotic translation initiation factor 2 alpha kinase 2)
- RBM39 (RNA binding motif protein 39)
- ETS1 (ETS proto-oncogene 1, transcription factor)
- HDAC8 (histone deacetylase 8)
- PLSCR1 (phospholipid scramblase 1)
- PALLD (palladin, cytoskeletal associated protein)
- PMEPA1 (prostate transmembrane protein, androgen induced 1)
- BRWD3 (bromodomain and WD repeat domain containing 3)
- FAM20C (FAM20C golgi associated secretory pathway kinase)
- MYO10 (myosin X)
- PMP22 (peripheral myelin protein 22)
- OSMR (oncostatin M receptor)
- RAI14 (retinoic acid induced 14)
- PHF3 (PHD finger protein 3)
- ANXA2 (annexin A2)
- HLA-E (major histocompatibility complex, class I, E)
- TRIM55 (tripartite motif containing 55)
- RALY (RALY heterogeneous nuclear ribonucleoprotein)
- FOXP1 (forkhead box P1)
- RAB7A (RAB7A, member RAS oncogene family)
- INPP4B (inositol polyphosphate-4-phosphatase type II B)
- ATM (ATM serine/threonine kinase)
- FN1 (fibronectin 1)
- JAK2 (Janus kinase 2)
